Gene list: Genes Up-Regulated In Brain Vs Spinal Cord Derived OPCs PMID30078729
Species: Homo sapiens
Database: Enrichr library HDSigDB Human 2021
Study: PMID:30078729
Set type: gene signatures collected for Huntington's disease research
Resource: https://www.hdinhd.org/

Genes (358):
ABCD2 ACE ACKR5 ACSBG1 ADAMTS3 ADORA2B AGBL1 ALPL ALX1 ALX3 ALX4 ANKRD45 ANXA1 APBB1IP APOBEC1 AQP1 ARHGDIB ARL4D ARX ASIP BATF BMP15 C1QTNF7 C2 C3AR1
CALB1 CALB2 CALCR CAMK2A CBR1 CCDC177 CCDC3 CCK CCN3 CCND2 CFAP52 CFAP54 CH25H CHL1 CHRDL1 CHRM1 CHST7 CITED1 CLDN10 CLIC6 CNPY1 CNRIP1 CNTN1 CNTN4 CNTN5
CNTNAP3 CNTNAP3B CNTNAP3C CNTNAP4 COCH COL19A1 COLEC12 COXFA4L2 CPA2 CPED1 CPNE4 CPNE5 CRB2 CRYM CUBN CXXC1 DCT DDAH1 DDN DDR1 DGKG DIO2 DLX1 DLX2 DLX6
DLX6-AS1 DMRT3 DMRTA1 DMRTA2 DOC2B DUSP14 DUSP6 EDAR EDNRB EFCAB6 EGR3 EMX1 EMX2 EMX2OS EOMES EPHA5 EPYC EVA1C EYA1 EZR FAM162B FAM163A FAM181A FAM81A FBXO40
FEZF1 FEZF2 FILIP1 FLRT3 FMO1 FMO4 FOXG1 FOXO6 FREM1 FRK FRMD7 FRRS1 FSTL5 GABRA5 GAD2 GALNT9 GBP1 GBP2 GBP3 GCNT4 GDA GDF5 GGT5 GLCE GLDC
GPNMB GPR149 GPR88 GRIN2B GRIN2C GRM1 GRM2 GSX1 GSX2 GUCY1B2 HAPLN1 HCAR1 HELT HEPH HRH3 HRNR HS3ST2 HSPB8 HTR1F HTR3A IGFBPL1 IKZF1 INKA2 INSM1 IPCEF1
ISLR2 ITGA11 KCNC4 KCNG1 KCNH3 KCNH7 KCNJ16 KCNK10 KCNN4 KITLG KLHDC7A LANCL3 LHX2 LHX6 LHX8 LHX9 LIPG LIX1 LMO1 LMOD1 LMX1A LNX1 LPAR4 LPO LRCH4
LRRC18 LRTM2 LSR LYPD6 LYPD6B LZTS1 MAL2 MAPK12 MC4R MEF2C METTL21C MFNG MICAL2 MIR670HG MLC1 MLF2 MME MOGAT2 MPPED1 MRGPRF MSX1 MYB MYO10 MYO1F MYO5B
NANOS1 NDNF NECAB1 NEUROD1 NEUROD2 NEUROD6 NEUROG2 NFAM1 NHLH1 NKAIN3 NKX2-1 NPAS1 NPFFR1 NPHS2 NPNT NPY1R NPY2R NR2E1 NR4A2 NRN1 NTN5 NTSR1 NXPH3 OCA2 OGN
OMD OPTC OSMR OTUD1 OTX1 OTX2 P2RY1 PALMD PANTR1 PAX6 PCGF5 PCP4 PDZPH1P PIK3AP1 PIK3CG PIRT PITX3 PIWIL4 PLA2G5 PLCE1 PLPPR5 PLXND1 PMEL POU3F3 PPP1R1B
PRDM16-DT PROKR2 PRRX2 PSTPIP2 PTGDR PTGS2 PTPRZ1 RAG1 RANBP3L RASGRP1 RASL11A RBM20 RLBP1 RNF180 RPH3A RTN4RL2 RWDD3 S100A3 S1PR1 SAMD3 SATB2 SCEL SCN11A SCN5A SEL1L3
SERTM1 SFRP1 SHC3 SHISA8 SHOX2 SIX2 SIX3 SLC13A4 SLC17A7 SLC17A8 SLC18A2 SLC1A5 SLC22A2 SLC22A6 SLC22A8 SLC6A17 SLC6A20 SLC6A7 SLFN11 SLFN12 SLFN12L SLFN13 SLITRK2 SNCAIP SOSTDC1
SOX1 SOX1-OT SOX2 SOX9 SP8 SP9 SPACA1 SPHKAP SPO11 SPRY1 SPRY4 SRRM4 SSTR2 SSTR3 ST6GALNAC5 ST8SIA2 STARD8 STMN2 SYPL2 SYTL5 TBR1 TBX15 TBX18 TFAP2A TFAP2B
TFAP2D TIAM2 TJP3 TLR12P TM4SF1 TMEM179 TMEM51 TMPRSS7 TNFAIP2 TNFRSF14 TP73 TRNP1 TRPA1 TRPC4 TSHR TUBA1A TUBA1B UBA1 UBL4B UNC5D USP44 VAX1 VCAM1 VEPH1 VIPR2
WFDC2 WNT7A WNT8B XPNPEP2 XYLT1 ZBTB18 ZCCHC12 ZCCHC18
